Gene set: Dlx5 OE mouse GSE22381 sample 372
Species: Mus musculus
Database: Enrichr library Gene Perturbations from GEO
Study: GSE22381
Set type: genes differentially expressed after knockdown, knockout, mutation or overexpression of the named gene
Resource: http://www.ncbi.nlm.nih.gov/geo/

Up-regulated or higher (364):
Ebp Enpp5 Chaserr 4930562F07Rik Myl2 Plac1 Tcra Jakmip3 B230214O09Rik Spag1 Zfp119b B230214N19Rik Casp8ap2 Homez Cnep1r1 GM19586 Mettl5 Abhd3 Dusp1 Ift80 Pcdhb17 Tubgcp3 9930012K11Rik Gm2164 Gm17748
H19 Gm38457 Mrm2 Dnai1 Mitd1 Hao1 Ubd Mterf2 Fra10ac1 Tvp23b Cox7a1 Gem Zfp51 Mab21l1 LOC100504952 Clca1 Rsl1 Spam1 BC030500 Artn Lyrm4 4933411D12Rik Alox5ap Parp12 C1ra
Dnase2a Pon3 Tmco1 Serpinb1a Gm26688 1700008F19Rik B3galnt1 3110001I22RIK Olr1 Rnf227 Atraid Pcdhb22 Qpct Mm2pr Ppil6 Gtf2h2 Mettl5os Pmaip1 Lgals6 Cfh Islr Pex2 Arhgap20 Zfp958 Ube2t
Slc27a2 Psma4 Emx2 Tmem175 E330024J20Rik Miso1 Clk1 Fkbp1b Dnajc12 Ccdc68 2610005L07Rik Smim15 Tubgcp2 Ifi211 Mir22hg Sspn Nmi 3200001G23Rik Ifi44 GM20265 Pfdn1 Phax 9230110K08Rik Rbm48 Reck
Spink10 Cbr4 STXBP3A Nkapl Rnpc3 Cox7c Il18 4930422N03Rik Usp18 2810013P06Rik Pan2 Rbbp9 Ccdc90b Chmp1b Uqcc5 Pigg Ppip5k2 Gt(ROSA)26Sor Tceal7 2010315B03Rik Dusp26 Bex1 Mmgt2 Exosc8 Tcim
Cep83 Pwwp2a Dhx16 Ackr3 Il6 4933411B09Rik 9630013D21Rik Gm13483 Hmgb2 Zcchc10 Serpinb6b Obox3 1500032P08Rik Selenom Rab28 Ei24 Col4a5 Nts Casp7 Fbxw18 C130057M05Rik 1700012D01Rik Gm15867 Faim Gm46901
En1 Sap30 Rp2 Vps16 Tslp Mettl3 Rpl22l1 Dancr Ranbp1 Ogn Hoatz Ube2e1 Clec2d Zfp983 Gap43 Gm14419 Kctd5 Abhd11 Gas5 LOC100503923 Acot10 Wsb1 Caap1 Sir2l1 Hypk
Rnf145 Fam72a Cp Pfn2 Prg4 Zfp69 Snord47 Ormdl1 Inpp1 Zfp810 Mirlet7d Gm7854 Slc30a5 Ms4a2 Dbt Ddx3y Cxcl5 Tnfaip6 Plscr2 Tnr Crabp1 Asf1a 5430427G11Rik Ifit1 2010204K13Rik
2410018L13Rik Arl6 Ptn Nae1 Gm14288 Zfp326 Itgbl1 Ntan1 Pnp Cdc6 6530403G13Rik Fen1 Mrgprf C130045F17Rik M6pr Eea1 2410002F23Rik Sytl2 Pbdc1 4933431J24Rik Anapc16 Tubb3 Csprs Hdac8 Ccdc18
Apcdd1 Spg21 Jtb Zfp830 Mkks Ebag9 Rab26os AW050198 3110038A09Rik Styk1 Timm9 Psmd10 Aif1 Zfta Slc35f5 Bcap29 Mex3b Gm6860 1700100M05Rik 9530085L11Rik Fam241a Dbr1 AU019752 Sfr1 3110045C21Rik
Snx2 Oma1 Postn Ddt Mageh1 Yrdc Med21 Gm9484 Ifit3 Nid2 Cth 3110039M20Rik Mettl8 Pof1b Mgp Zfp960 Sertad4 Helz2 Fbp1 Pex11a Scand1 Trim30d Mndal Arpc3 Prorsd1
BC003331 Ms4a4d Zfp53 4930528A17Rik Neat1 Scp2 Col3a1 LOC100040377 Rgcc H4c2 Cebpd 4632415L05Rik Nek3 Gimap9 2810474C18Rik Gm14326 Lrrc40 Ccn3 Lrrc74b Ankrd16 D6Ertd160e Snhg6 Zfp58 Olfml3 Mlf1
9330159M07Rik Etfdh Ifi27l2a 1700096K18Rik 2310057B04Rik Snhg4 Arf2 Idi1 Nipsnap3b Ifit2 Hexb Pla2g7 8430429K09Rik 9130024F11Rik Zfp867 Gdpd2 Bnip3 Bmp4 LOC100045866 Idh1 Gnpda2 Dmac2l F3 Zfp133-ps 4930550C14Rik
Gpbp1 Tbrg1 Ift70b C230037L18Rik B3gnt7 Pgm3 Gorab Zfp85 Pnp2 Tnni3 LOC102635290 Zfp74 Cyp51 Gtf2a2 Lactb2 GM20034 Hadh 9030425P06Rik Dse Adgra2 AI836737 Bckdhb Pnpt1 Ccdc62 Smap1
Rpgr 5830416I19Rik A130014A01Rik Slc30a6 Rbm46 Ccnj Usp33 Alg13 Gm14632 4930532J02Rik 1600023N17Rik BC080696 Glmn Lpar3

Down-regulated or lower (236):
1110018N20Rik, 1700009J07Rik, 1700018A14Rik, 1700025K04Rik, 4733401A01Rik, 4833414E09Rik, 4930419G24Rik, 4930471G03Rik, 4930478L05Rik, 4930529C04Rik, 4931406E20Rik, 4933404K08Rik, 5730433K22Rik, 5830428M24Rik, 5830453K13Rik, 6330417A16Rik, 9130002K18Rik, 9130015A21Rik, 9330161L09Rik, 9630005C17Rik, A130019P10Rik, A430108E01RIK, A830021M18Rik, Acap3, Actb,
Actl6b, Actl7a, Adgrb1, Adgrb2, Aebp1, Agr3, Ahnak2, AI605517, AI835735, Aip, Ak8, Akt1, Aldoart2, Ap5b1, Apbb2, Arhgap11a, Arhgap35, Dok1, Ascc1, Asns, AU015558, AY074887, B230213L16Rik, B430319H21Rik, BC048507,
Borcs6, Btbd2, C130034I24Rik, C130075A20Rik, C79562, Cacnb3, Cactin, Camk1, Camta2, Cd109, Cd2, Cd300lb, Cdhr3, Chd3, Clec2e, Clic3, Clip2, Clpb, Cmbl, Cnot12, Cnr2, Cog7, Commd1, Cpsf3, Crygb,
Ctsw, Cyp26b1, D530037H12Rik, D630030B22Rik, Ddx41, Deup1, Disp1, Dpysl3, Drg2, Efcab12, Egflam, Eif3b, Elp3, Eppk1, Evx1os, Fabp7, Fam217b, Fasn, Fbxo32, Fbxo34, Fhip2b, Fosb, Fpr-rs4, Frmd6, Fthl17-ps1,
Fut1, Gm10336, Gm13583, Gm15527, Gm17638, Gm19451, GM19879, Gm2223, Gnpat, Gsdmcl2, Gvin5, Gykl1, H2ac19, H2ac23, Hdac5, Hk1, Hspa4l, Ier3, Ip6k3, Junb, Kcnn2, Kif4, Klhl35, Klhl42, Klre1,
Lad1, Lamb2, Lamb3, LOC100504837, LOC101056236, Lynx1, Map2k3, Marchf4, Mat2a, Maz, Mbd3l1, Med9os, Megf8, Mei1, Mgat4b, Mier2, Morc2b, Mrps27, Mtch1, Muc5ac, Mup7, Myo1f, Nat14, Nckap5los, Ncor2,
Nes, Nfkb1, Nfkb2, Nhsl3, Nlrp5, Nog, Nomo1, Nop2, Npc1, Nrbp1, Nrsn1, Ntf5, Oas1e, Or55b4, Pcid2, Pcif1, Ggt1, Pik3r5, Pkp1, Pole, Ppm1g, Ppp1r13b, Ppp1r13l, Prl2c3, Prpf8,
Pwp2, Rad50, Retsat, Rin1, Rpl17, Rps6ka4, Rtca, S100a9, Saa2, Samd14, Scg3, Sec14l1, Septin14, Serpine1, Sftpc, Sgcd, Sgk2, Slc1a6, Slc35c1, Slc43a1, Slc5a10, Slc6a3, Smarcc2, Smim23, Smtn,
Smyd5, Snhg10, Snx14, Sobp, Sox11, Spata31d1d, Spdye4a, Sptan1, Ssu2, Stard13, Tagln, Tango6, Tex56, Tgfb3, Thoc5, Tmed6, Tmem115, Tnk2, Tnnt2, Trim28, Trim47, Tsc2, U90926, Uap1l1, Unc5b,
Usp5, Vars1, Vtcn1, Vwa5b2, Wdhd1, Wdr46, Zbtb40, Zfp334, Zfp469, Zim2, Zmpste24
